Organism: Homo sapiens
Source: Harmonizome dataset CM4AI KOLF21J CRISPRi Gene Perturbation Atlas
Set type: gene perturbation
Association: gene-gene perturbation associations by differential expression of gene A following perturbation of gene B
Measurement: gene expression by RNA-seq

Increased expression (281):
FRMPD2 PTPN20 RBP2 OR56A3 RDH16 CD5 OR2A42 SFXN3 MFNG MUC16 SHC4 LMOD2 TBC1D3L GIP FAM216B DOK7 AMDHD1 DUSP15 TRIM17 KHDC3L CIROZ EPCIP VCX HTR4 ZNF436
KLHL33 RNASE1 SKOR2 GUCY1A1 PCDHGB6 ASZ1 MAGEA2 KNG1 NOD2 ZACN VWA5B2 CHADL OR2B6 NR1H4 TRIM15 FOXA2 ASB15 SLC5A7 FAM167A SLC46A2 ADAD1 TNFRSF9 GNAT2 GJB5 SMIM5
CPB2 DPPA3 CCDC38 COPZ2 S100A3 S100A1 S100A5 CXCL2 AVPR2 OR2AG1 CCL5 MBD3L3 LYVE1 GFAP LILRB5 TLX2 SHCBP1L TRIM74 TCAF2 RFPL3 GNRH2 COXFA4L3 GIPC3 HAO2 OTOF
GBP1 LINGO3 ROPN1L LTB4R2 SCEL ALX4 ADGRG3 SIM1 STX11 EIF2S3B IRAG2 SPMAP1 LY6S-AS1 LOC124903372 SMIM31 TRIM75 TMEM225B PPDPFL CFAP141 ACOD1 DNAI7 NSG2 H2BC1 PDC CEACAM8
GZMM BHLHA9 AWAT1 OVOL3 CACNA1S DAO CLDN5 CCDC13 ANGPTL8 TLE6 OR2A1 HBA2 RNF113B C1QTNF5 SLC2A2 APOBEC3A LMNTD1 PROC DOK2 LY6K GCSAM HTR3B CSAG1 CNTN5 LRRC73
INSRR FER1L6 EIF3CL SP100 TEKT1 CARD9 ACKR3 IFI16 SEC14L3 ISL1 MS4A7 ROM1 CER1 KCNJ16 SLC17A8 LRRC38 CYP2A6 CTXN2 KCNH3 CD86 THBD LAMP5 KCNN4 P2RY13 TCF21
CXCR2 CAMK2B CTAGE1 KLF1 CTAGE9 MAP3K19 TIGD3 CYP1A1 MAMDC4 CST1 CT55 SHOX LOC728743 LRRC32 C17orf107 KCNK4 GAGE10 NIPAL4 WFDC6 NANOGNB RBP4 SOST TMEM184A RASGRF1 ITGAD
CLUL1 CD3G MUC1 ASCL2 PCDHGA12 FGF3 GLIPR1 TEX29 FKBP1C SERPINB5 PRR29 ABCA6 GAD1 ALDH8A1 MS4A12 KIF19 LPA LGALS14 DAPL1 MMP12 PRTN3 ALDH1B1 PRSS37 MSANTD1 OR10G3
TTC36 IL33 ACSBG2 CHRDL2 CLNK REEP5 CATSPERE NIPAL2 STAT1 PHF1 MYO15B BIN3 LUZP1 NUDT16L1 HFE PCOLCE NSUN4 IGLON5 NUDT9 GRM1 AKAP13 ERLIN1 TIMM8A GRB2 PIN4
SEMA3G ASCL5 ANXA2 TMOD4 ABCA13 RAB35 TXK PLPPR2 ZBTB43 SAMTOR HIKESHI TMEM52 CEP43 MORN3 TCEAL5 MYO1B BTAF1 FAM229B BLTP3B CCBE1 ZNF438 FKBP14 ACTR8 DST ZNF333
SHF CACNA1D ARMH4 NUS1 TMCC3 RIMKLB BCAS2 CYYR1 TNFAIP3 ARHGAP15 IDI2 PPARGC1A BOLL ANKFN1 SLC12A7 RNF24 NRL ZNF506 PTPN9 GASK1A CYTH2 CASK MGA TGOLN2 CPVL
ORC5 KPNA2 ZNF853 KIF21A RFX8 CACNA1C

Decreased expression (119):
SLC5A5, AZU1, LYSMD1, IRX3, ART1, HCN2, PEX12, SLC52A1, RTBDN, FOXR1, NUTM2A, PLGLB1, LEKR1, ALAS2, ELAVL3, PRSS22, FAM131C, LYL1, CPSF2, INSYN1, ADAM12, KCNIP3, GPR146, ARHGAP20, GPR68,
ICAM1, VPS8, SLC2A4, RASD1, TRPV2, TMEM132D, GLG1, MBD2, MAGEL2, SP2, ZBED1, MCF2L, OCRL, EFNB1, GABRA2, PFDN2, ZNF486, ERCC3, UBE2B, CEP170B, BRD3OS, SNRPB2, ALPK1, PSD4, TCEA2,
ZBBX, SEMA3F, ABT1, PRRG1, QTRT1, SEC13, PROX1, IFT70B, CPNE5, STOML1, TEDC1, GAB3, STARD5, FBP2, BUB1, SERTAD4, FAM178B, GMCL1, CAPN6, CHST12, SULF1, ARHGAP11B, AMACR, PKMYT1, FANCA,
MAFF, PSMB1, RMND5A, RPS14, HTR2B, SLC9A7, ZKSCAN5, EBPL, TAX1BP3, CLDN6, TMSB15B, OCLN, MRPL11, TMEM184C, HABP4, BFSP1, SPARCL1, MMP23B, DPYD, USP10, CYP27A1, LRRC58, NEDD8, MDH1, RPL23,
HAUS5, FAM120C, SMAD1, SERINC2, PINK1, SLC49A3, ABCA3, WBP1L, CENPO, C19orf84, G6PC3, RPS16, GRM3, PSMB6, ZNF480, RARRES2, ELP3, NUMBL, RNF7

Gene set: NFILZ
NFIL3 like basic leucine zipper (NCBI Entrez Gene Database, 105372267)
